Nateglinide-625 mg/kg in CMC-Rat-Liver-3d
Rattus norvegicus, Enrichr library DrugMatrix

Set type: genes differentially expressed in rat or human cells and tissues after a compound
Resource: https://ntp.niehs.nih.gov/drugmatrix/

Up-regulated or higher (315):
A2m, Aadac, Abat, Abcb11, Abcb6, Abcc2, Acaa1b, Acaa2, Acly, Acox1, Acta2, Adamts1, Adh1c, Adi1, Adtrp, Auh, Agt, Agxt2, Ak2, Aldh6a1, Ankrd13c, Anpep, Ap2m1, Apoa5, Apoc1,
Arf4, Arf5, Arhgef19, Tat, Atf3, Atp1b1, Atp5f1c, Atp5mc1, Atp5mf, Atp5pb, Atp5po, Azgp1, Baat, Bag3, Bckdhb, Bhlhe40, Bkgd, Bsg, Btg2, Bzw1, C1qa, C2, C3, C4bpb, Calm2,
Canx, Cavin3, Ccl6, Ccnl1, Cd74, Cdip1, Cebpa, Cept1, Cert1, Cfi, Chac1, Chka, Clk4, Cltc, Cmbl, Cmpk1, Comt, Copa, Cox7b, Cpeb4, Cpn1, Cpq, Cpt1a, Creg1, Crem,
Crot, Cth, Ctla2a, Ctsl, Cxcl1, Cxcl9, Cyb5a, Cycs, Cyp2a2, Cyp2c22, Cyp3a18, Cyp3a23-3a1, Cyp4f6, Cyp51, Dazap1, Ddx27, Decr1, Dennd5a, Dnaaf9, Dnase1l3, Uox, Dpyd, Dstn, Ece1, Eci3,
Egr1, Ehhadh, Eif2s1, Eif2s2, Eif3h, Emc3, Ephx1, Etf1, Ethe1, Ets2, Fabp7, Fads1, Fah, Fasn, Fbp1, Fbxw5, Fcna, Fetub, Fgb, Fgf9, Fh, Fos, G0s2, G6pc1, Gadd45a,
Gamt, Gck, Gckr, Gdf15, Gk, Grpel1, Gsta2, Gstm1, Gstt3, Haao, Hadh, Hao2, Helz2, Herpud1, Hhex, Hmgb1, Hmgcs1, Hnrnpk, Hnrnpm, Hprt1, Hsd17b6, HSD3B, Hsd3b7, Hspa8, Hspe1,
Id2, Ier2, Ifrd1, Il1a, Inpp5d, Insig2, Jun, Junb, Kctd6, Kdelr2, Khk, Klf6, Kynu, Lamp1, Ldha, Ldhal1, LOC302085, LOC498277, Lrp1, Lrp11, Lrpprc, Lypla1, Maob, Mapk6, Mbl1,
Mfsd2a, Mgat4b, Mgmt, Mrpl32, Mrps30, Mst1, Mtx2, Myh9, Naxd, Ndel1, Nedd4, Nfe2l2, Ninj1, Nme1, Npm1, Nr1h4, Nr3c1, Nrep, Nudt21, Nupr1, Oaf, Olig1, Orm1, Pbld1, Pcbp1,
Pccb, Pck1, Pdk1, Pdk4, Pgrmc1, Phb2, Pnrc1, Pnrc2, Ppcs, Ppp1ca, Ppp1r3c, Prdx1, Prdx4, Proc, Psma2, Psmb3, Psmb4, Psmb9, Ptcd3, Pts, Rab11a, Rab38, Rarres2, Rbm39, Rbp1,
Reep6, Retsat, RGD1309362, Rida, Rmnd5a, Rnaset2, Rnf10, Rnf139, Rnf19a, Rpl10, Rpl10a, Rpl12, Rpl32, Rpl35a, Rpl39, Rpl6, Rps11, Rps15, Rps17, Rps19, Rps20, Rps3a, Rps6, Rpsa, Rraga,
Rreb1, RT1-Da, Rtl8a, Sar1b, Scp2, Sds, Sec11a, Sec23b, Selenop, Sephs2, Serpina3m, Serpina3n, Serpind1, Shb, Sigmar1, Sik1, Slc10a1, Slc19a2, Slc22a1, Slc22a18, Slc25a25, Slc2a2, Slc2a5, Slc37a4, Slc38a2,
Slco2b1, Smim14, Spp2, Srd5a1, Srsf11, Srsf5, Ssr3, Stard10, Stradb, Sult1e1, Tarbp2, Tbca, Tbce, Tceal8, Tfrc, Timm23, Tmed10, Tmed7, Tmed9, Tmem126a, Trpm7, Tsc22d1, Ttn, Tubb4b, Txnip,
Ube2b, Ugdh, UGT1A6, Uqcrc2, Uqcrh, Uso1, Vegfa, Vkorc1, Vps29, Vtn, Yipf5, Zfp36, Zfp36l1, Zfp36l2, Znrf1

Down-regulated or lower (285):
LOC685548, Igfbp3, Cbs, Hspb3, Ndufa3, Ppp4r3a, Plpp3, Slc25a10, Pdia5, Cxxc5, Smad5, Araf, Hibadh, Acox2, Tpcn1, RGD1565157, Ugt2b15, Pnp, Dmgdh, Adss2, Mcee, Rnd2, Timm8a1, Macroh2a1, Furin,
Wbp1l, Slc38a3, Pgap6, Txn1, Acadl, Map2k5, Aldh3a2, Mrpl18, Abhd14b, Mmp2, Faap24, Glyatl2, Pon2, Sumo3, Adipor2, Dapk1, Copz1, Rdh7, Dnajb9, Fabp1, Hacd2, Nsdhl, Gsta3, Acat1, Lamtor1,
Hp, Kcna2, Btf3, Cyp3a9, Enpp2, Ndufb8, Lage3, Inhbe, Rrbp1, Rbpms2, Stat2, Tst, Mrps5, Lcat, Lamtor4, Med1, Asgr1, Cops9, Slc38a4, Gbe1, Sorbs2, Acadm, Serpina10, Ran, Nop9,
Gc, Gabarap, Polr2i, Dynlt3, Mrpl28, Ergic1, Apoe, Serpina3c, Atp5mc3, Pmpca, Stac3, Slc46a1, Ftcd, Rrp7a, Slpi, Fcgrt, Kiaa1191, Zfhx4, Vps25, Rab29, Cyp7a1, Yars1, Mvk, Pmm2, Fth1,
Pabir1, Pgk1, As3mt, Tpt1, Isca2, Adhfe1, Mpnd, Plg, Tmem205, Upb1, Ddx6, Amfr, Wfdc2, Urod, Atp5f1a, Pon1, Cisd3, Pitpnb, Cxcl12, Pdia4, Perp, Ahcy, Itih3, Acadvl, Txndc15,
Cdc42, Serpini2, Alb, Macrod1, Dhtkd1, Pacc1, Napa, Rnase4, Tacr1, Cpne3, Itih4, Mgat3, Pmvk, Tmem183a, Gclc, Mpc1, Clns1a, Cdh17, Hrg, Ibsp, Dcxr, Gusb, Selenbp1, Tnf, Immt,
Akr1c14, Icam1, Cdo1, Psmc2, Mtarc1, Snrnp25, Manf, Bola1, Ppa1, Pecr, Pex5, Inmt, Asic3, Papss1, Msrb1, Ssna1, Sult2a1, Akr1a1, Prodh2, C9, Dgat2, Cdc50a, Tfam, Tmem14c, Prelid1,
Vps51, Banf1, Vdac3, Nr1h3, Mrps16, Gnmt, Urah, Pgcka1, Hspa5, Bpnt1, Ca3, Cyp1a2, St3gal6, Sypl1, Hal, Cope, Ctsf, Cisd1, Mcrip2, Acy1, Glod5, Msmo1, Cpb2, Os9, Mrps24,
Stap2, Sult1a1, LOC120101643, Rcl1, Atp5mc2, Ip6k1, Acsl1, Rbis, Mrfap1, Atp6v0b, Rps8, Echs1, Acsl4, Slc22a7, Ghdc, Cp, Psmd4, Mpdu1, Slc6a13, Actl6a, Alcam, Ostf1, Sts, Sdhb, Eef2,
Pttg1ip, Nme2, Ndufs7, Avpr1a, Sert1, Hmga2, Dusp2, Ndufb7, Sqor, LOC679725, Ugp2, Chst10, Sars1, Golga7, Mrps7, Sparc, Mgst1, Tmem223, Nptxr, Cyp2c11, Aox1, Clp1, Fbxo9, Sc5d, Clpx,
Fmo5, Sdf2l1, Spcs3, Tmem97, Pemt, Mrps23, Pah, Mrps33, Scn4a, Klf15, Lman1, Popdc2, Cyp2c6, Psma6, Ncln, Ces1c, Snw1, Yipf1, Mvd, Cyp2e1, Tcp1, Psma4, Hacl1, Capn15, Ndfip1,
Rpl23, Cela1, Zfand6, Adra2b, Apoa1, Pkig, Guk1, Ptpn11, Psmb7, Adora3
